Organism: Mus musculus
Source: Enrichr library HDSigDB Mouse 2021
Set type: gene signatures collected for Huntington's disease research
Resource: https://www.hdinhd.org/

Genes (1496):
Aass, Abca12, Abcc5, Abce1, Abcg1, Abhd11, Abhd12, Abhd17b, Abi2, Abl1, Acaa2, Acad8, Acbd5, Acbd7, Aco2, Acox1, Acp1, Acsl1, Acsm3, Acta1, Actr3b, Actrt3, Adad2, Adam10, Adamts4,
Adgrg2, Adgrg5, Adh5, Adi1, Adipoq, Adk, Adm2, Adra2a, Aff1, Agfg1, Agmat, Agpat5, Agtpbp1, Ahr, Aire, Ajap1, Ak6, Akap1, Akap12, Akap7, Akirin1, Akr1d1, Aldh1a2, Aldh1b1, Aldh1l2,
Aldh4a1, Aldh6a1, Alg13, Alg5, Alpl, Alyreffm7, Amd1, Anapc1, Anapc15-ps, Anapc7, Ank3, Ankfy1, Ankrd10, Ankrd24, Ankrd27, Ankrd33, Ankrd34b, Anp32a, Anxa11, Ap1ar, Ap1g1, Apbb2, Apoo, Appl1, Aqr,
Arfgef3, Arfip1, Arhgap12, Arhgap21, Arhgap22, Arhgap39, Arhgap42, Arhgap9, Arhgef10l, Arid2, Arid4b, Arl4a, Arl5a, Arl5b, Armc8, Armcx6, Arpp19, Arrb1, Arrb2, Arrdc3, Arsb, Ascc3, Asns, Asphd1, Ass1,
Atf1, Atf4, Atf5, Atg3, Atl1, Atmin, Atp13a1, Atp1a1, Atp1a2, Atp1b3, Atp2a2, Atp2c1, Atp5pb, Atp6v0a4, Atp6v0b, Atp6v0e2, Atp6v1c1, Atp6v1h, Atpaf1, Aurkc, Auts2, Axin2, B3gnt2, Babam1, Bach1,
Bach2, Bccip, Bckdhb, Bcl10, Bcl11a, Bcl2l1, Bclaf1, Bcor, Becn1, Bex1, Bicd1, Bicra, Blmh, Blvrb, Bmp2k, Bmp4, Bmp7, Bmpr1a, Bmyc, Bola2, Bop1, Borcs7, Brca1, Brpf3, Bsn,
Btbd1, Btbd7, Bub1b, Bzw1, Cabp7, Cachd1, Cacna2d3, Cacul1, Cacybp, Camk2g, Capn1, Capn7, Caprin1, Casp6, Casz1, Cavin4, Cbl, Cbs, Cbx1, Ccdc150, Ccdc18, Ccdc25, Ccdc32, Ccdc43, Ccdc91,
Ccn2, Ccnc, Ccndbp1, Ccne1, Ccnl2, Cct3, Cct6a, Cct7, Cd200, Cd2ap, Cd46, Cd68, Cd83, Cd9, Cdan1, Cdc14b, Cdc16, Cdc42se2, Cdc7, Cdca7, Cdk2, Cdk6, Cdkal1, Cdkn2c, Cdo1,
Celf1, Cend1, Cenph, Cenpq, Cenpu, Cept1, Cfap298, Cfdp1, Chac1, Chac2, Chaf1a, Chchd7, Chd6, Chka, Chml, Chn2, Chtf8, Ciao2a, Cidea, Cirsr, Cit, Ckap2, Ckap5, Cks2, Clasrp,
Cldn14, Cldn3, Clic4, Clk1, Clspn, Cluh, Cmtm7, Cnn2, Cnot1, Cnot7, Cobl, Cog5, Cog8, Commd5, Coprs, Cops2, Coq6, Cox7b, Cpap, Cplane1, Cpm, Cpne1, Cps1, Cpsf6, Cpz,
Crcp, Crim1, Cripto, Crk, Crtap, Csde1, Csf2ra, Csnk1a1, Csnk2a1, Ctbp1, Ctbp2, Ctdspl2, Cth, Ctnnb1, Ctns, Ctr9, Ctsc, Ctsl, Cttnbp2nl, Cul1, Cul3, Cul4a, Cuta, Cuzd1, Cxcl12,
Cxcl16, Cxcl5, Cycs, Cyp2s1, Cyren, Cyth2, Cyth3, Dact3, Dapp1, Dazl, Dbi, Dbndd1, Dcaf1, Dcaf11, Dcaf12l1, Dcaf12l2, Dcaf13, Dcaf6, Dchs1, Dctd, Dctn1, Dctn4, Dcx, Ddx19a, Ddx19b,
Ddx20, Ddx27, Ddx28, Ddx39b, Ddx6, Dedd2, Degs1l, Dennd11, Depdc1b, Deptor, Derl2, Dexi, Dffa, Dgkh, Dhdh, Dhfr, Dhrs13, Dhrs3, Dhrs4, Dhx37, Dhx9, Diablo, Diaph3, Dicer1, Dido1,
Disp1, Dlg3, Dlgap1, Dlk2, Dmac2l, Dmkn, Dmtf1, Dmxl1, Dnah5, Dnajb14, Dnajb6, Dnajc10, Dnajc11, Dnajc2, Dnajc25, Dnajc28, Dnajc7, Dnmt3b, Doc2a, Dock11, Donson, Dpagt1, Dph6, Dpp10, Dpp8,
Dpy19l3, Dpysl4, Draxin, Drc7, Dsc2, Dscc1, Dstn, Dtd2, Dut, Dynap, Dync1li1, Dyrk1a, Eaf1, Eapp, Eci1, Ecpas, Eef1b2, Eef1g, Efhc2, Eif1ax, Eif3a, Eif3c, Eif4e, Eif4g2, Eif5,
Elf3, Elk4, Emc2, Enpp1, Ensa, Epb41, Epb41l2, Epb41l4b, Epcam, Epgn, Ephx3, Eps15, Erbb2, Erbin, Ercc6l, Eri1, Esco2, Esrp1, Etaa1, Etf1, Etnk1, Ets1, Evi5l, Ewsr1, Exoc2,
Exosc10, F11r, Fabp3, Fabp5, Fads3, Faf1, Fahd2a, Fam111a, Fam174a, Fam199x, Fam53c, Fam72a, Fam98a, Fancd2, Fastk, Fastkd2, Fbh1, Fbrsl1, Fbxo11, Fbxo21, Fbxo28, Fbxo7, Fbxw11, Fermt1, Fez1,
Fgf12, Fgf13, Fgf2, Fgfr2, Firre, Fkbp11, Fkbp1a, Fkbp4, Fktn, Flt3, Flvcr1, Fmnl3, Fnbp1l, Fos, Foxo4, Fras1, Frat1, Frat2, Fut1, Fxyd2, Fzd7, G3bp1, G3bp2, Gabbr1, Gabpb2,
Gabrg2, Galk2, Gart, Gas1, Gatad2a, Gatd1, Gcdh, Gclc, Gcn1, Gcnt2, Gcsh, Gdap1, Gdi2, Gdpd2, Gemin5, Gfm1, Ggct, Gid4, Gjb4, Gkap1, Gli1, Gli2, Glt8d1, Gna13, Gnas,
Gne, Gng10, Gng12, Gnpnat1, Gnptab, Golgb1, Golm1, Golt1b, Gopc, Gpalpp1, Gpatch4, Gpbp1, Gpbp1l1, Gpkow, Gpm6b, Gpr176, Gpr19, Gprasp3, Gprc5c, Gpt2, Grhl1, Grhl3, Grpr, Gsdme, Gsr,
Gstcd, Gstm2, Gstm5, Gstm7, Gsto2, Gtf2a1, Gtf2h2, Gtf2h3, Gtf2i, Gtf3c2, Gtpbp6, Gtpbp8, Gtsf1, H2aj, H2az2, Hacd4, Hace1, Hat1, Haus2, Hccs, Hcfc1, Hdgfl3, Hdhd2, Heatr6, Herpud1,
Herpud2, Hes3, Hesx1, Heyl, Hif1a, Hip1, Hk2, Hltf, Hmbs, Hmgb1, Hmgn2, Hmgn3, Hmgxb3, Hmgxb4, Hnrnpa0, Hnrnpa1, Hnrnpc, Hnrnpdl, Hnrnph1, Hnrnph2, Hnrnpk, Hnrnpm, Hook3, Hoxb6, Hp1bp3,
Hpdl, Hrk, Hspa12a, Hspa4, Hspbp1, Hspd1, Htr1d, Hus1b, Huwe1, Hydin, Ice1, Ice2, Id1, Id4, Idi1-ps1, Ifnlr1, Igf1r, Igf2bp1, Igsf1, Ikzf5, Il10, Il18, Ilf3, Ing3, Ing5,
Inhbe, Inip, Ino80, Inpp4a, Inpp5f, Insyn1, Ints13, Ints14, Ints7, Ip6k1, Ipo5, Iqcb1, Irf2bpl, Irx2, Isca1, Itga6, Itpa, Itsn1, Izumo2, Jade1, Jakmip2, Jazf1, Jdp2, Jpt1, Jpx,
Kank2, Kansl1, Kat2a, Kat6b, Katnal2, Katnbl1, Kbtbd6, Kbtbd7, Kcng3, Kcnj14, Kcnk12, Kcnk4, Kcnn2, Kcnq2, Kcns3, Keap1, Kif14, Kif1a, Kif1b, Kif1c, Kif21a, Kiss1r, Kiz, Klf10, Klf15,
Klhdc10, Klhdc2, Kmt2a, Kmt2c, Kmt5b, Knstrn, Kpna2, Ky, Kyat3, Lama5, Lamb1, Lancl2, Larp1b, Larp4, Layn, Lbr, Ldhb, Lefty1, Lefty2, Leng1, Lgr4, Lhx4, Lin52, Lin7c, Litaf,
Lman1, Lnpk, Lpar3, Lpcat1, Lrch4, Lrif1, Lrp11, Lrp8, Lrr1, Lrrc1, Lrrc14, Lrrc45, Lrrc8b, Lrrc8d, Lrrc8e, Lrrn1, Lsm12, Lsm6, Ltbp1, Luc7l3, Luzp1, Lypd6, Lypla1, Lyrm7, Lysmd4,
Mad2l1bp, Maea, Maff, Mafg, Maged2, Magi1, Magohb, Mak16, Mal2, Mamdc2, Maml1, Man2a1, Manbal, Map2k6, Map3k7, Map4k5, Mapk1, Mapk3, Mapkap1, Marchf5, Mars1, Mars2, Marveld3, Mat2a, Mat2b,
Matk, Matr3, Max, Mboat2, Mccc2, Mcfd2, Mcl1, Mcm3, Mcm7, Mcm8, Mcrip2, Mcrs1, Mcts1, Mdga2, Mdk, Mdn1, Med1, Med21, Med22, Med27, Med8, Med9, Mest, Mettl16, Mettl23,
Mettl6, Mfhas1, Mfn2, Mga, Mid1ip1, Mims1, Mir17hg, Mir22hg, Mis18a, Mlkl, Mllt10, Mlph, Mmp24, Mns1, Mob1a, Mocs2, Morf4l1, Mpdu1, Mphosph10, Mphosph6, Mpst, Mpv17l, Mreg, Mrm2, Mroh5,
Mrpl1, Mrpl16, Mrpl19, Mrpl3, Mrpl30, Mrpl38, Mrpl42, Mrpl44, Mrpl45, Mrpl47, Mrps21, Mrps28, Mrps34, Mrrf, Mrs2, Msl2, Msmo1, Msto1, Mtf2, Mthfd2, Mtmr10, Mtrf1l, Mtx2, Mx2, Mxra7,
Mybpc2, Mycn, Myh14, Myl9, Mynn, Myo10, Myo1e, Myrfl, Mzt1, Naa16, Naa25, Naa30, Naa50, Nae1, Nampt, Nanog, Nanp, Nap1l3, Nasp, Ncbp1, Ncbp2, Nckap1, Ncoa2, Ncor2, Ndrg2,
Ndufa10, Ndufb10, Ndufb4, Nebl, Nefh, Neo1, Net1, Nfatc2ip, Nfs1, Nfx1, Nfya, Ngrn, Nip7, Nipa2, Nipbl, Nlgn3, Nlk, Nln, Nme2, Nmi, Nmnat3, Nmt1, Nom1, Nomo1, Nop2,
Nop56, Nop58, Nova1, Nptx1, Nrn1l, Nsd1, Nsf, Nsmf, Nt5dc1, Nudt10, Nudt9, Nup35, Nup50, Nup54, Nup62, Nvl, Nxph2, Nxt2, Ogfod1, Ogfod3, Ogt, Olfm2, Oma1, Onecut2, Orc5,
Ormdl1, Osbpl9, Osgep, Otud4, Otx2, P2rx2, P2rx5, P2ry2, Pabpc1, Pah, Paics, Paip1, Paip2, Pak1ip1, Pank1, Papln, Pard6a, Parg, Parl, Parn, Parpbp, Pars2, Pate1, Pate2, Patj,
Patz1, Paxbp1, Pbk, Pbp2, Pcbp4, Pcdh1, Pcdh7, Pcdha2, Pcdha3, Pcdhb13, Pcdhb16, Pcdhb18, Pcdhb19, Pcdhb2, Pcdhb3, Pcdhb7, Pck2, Pcna, Pcolce2, Pdcd10, Pde6d, Pde7a, Pdlim5, Pdpn, Pdpr,
Peli2, Per3, Pfkfb2, Pgam5, Pgap2, Phf1, Phf23, Phf3, Phf5a, Phf6, Pias2, Pigm, Pigw, Pik3cb, Pim1, Pim2, Piwil2, Pklr, Pknox1, Plaa, Plb1, Plcb3, Plcg1, Plch1, Plcl2,
Plekha2, Plekha5, Plekhf2, Plp1, Plpp1, Plpp3, Pmaip1, Pms2, Pno1, Pnpt1, Pola1, Polg2, Poli, Polr2j, Polr2m, Polr3b, Polr3f, Polr3g, Pop4, Pou5f1, Ppat, Ppia, Ppm1b, Ppp1r12a, Ppp1r13b,
Ppp1r15b, Ppp2r2b, Ppp2r2d, Ppp2r3a, Ppp2r5c, Pptc7, Pqbp1, Prdm14, Prim2, Prkar1b, Prkci, Prkcz, Prkdc, Prkx, Prmt1, Prmt5, Proca1, Prpf38a, Prpf4b, Prps1l1, Prps2, Prr3, Prrt3, Prrx2, Psap,
Psat1, Psen1, Psma1, Psma3, Psmc1, Psmc3ip, Psmc4, Psmc5, Psmd10, Psmd13, Psmg1, Pspc1, Psph, Psrc1, Ptch1, Ptp4a2, Ptpn13, Ptpn2, Ptpn6, Ptprf, Ptprz1, Ptrh2, Pus7, Pwp2, Pwwp3a,
Qrich1, Qser1, Qsox1, Qsox2, Qtrt1, Qtrt2, R3hdm1, Rab21, Rab24, Rab28, Rab35, Rab39b, Rabepk, Rabgap1l, Rabgef1, Rabggtb, Rad51, Rae1, Ralbp1, Ran, Ranbp1, Ranbp2, Rangrf, Rassf4, Rbbp6,
Rbm12, Rbm15, Rbm19, Rbm25, Rbm26, Rbm4, Rbm4b, Rbmx, Rbmxl1, Rbpj, Reep3, Relch, Repin1, Rere, Resf1, Ret, Rfc1, Rfc2, Rfc3, Rfx1, Rfxap, Rgma, Rgmb, Rgs10, Rhbdd3,
Rhbdl3, Rhot1, Ric8b, Rif1, Rilpl1, Riok1, Riox1, Riox2, Ripk3, Rmp64, Rnf114, Rnf138rt1, Rnf149, Rnf167, Rnf187, Rnf213, Rnf223, Rnf34, Rnf38, Rnf8, Rnpc3, Rnps1, Rock1, Ror1, Rpa1,
Rpgr, Rpia, Rpl13, Rpl13a, Rpl14, Rpl23, Rpl29, Rpl36a, Rpl36al, Rpl37a, Rpl39l, Rpl7, Rpl7a, Rpl7l1, Rplp1rt, Rpn2, Rprml, Rps15, Rps15a, Rps19, Rps20, Rps26, Rps27a, Rps6, Rpsa,
Rpusd4, Rras2, Rreb1, Rrm2, Rrn3, Rrp36, Rsf1, Rtel1, Rtn3, Rtp2, Ruvbl1, S100pbp, Sall3, Sar1a, Sbds, Sbno1, Scaf8, Scamp1, Scgb3a2, Scnn1g, Scrib, Sdc1, Sdc2, Sdr39u1, Sec11c,
Sec14l5, Sec24b, Seh1l, Selenop, Sema3b, Senp2, Sephs1, Septin2, Serp1, Serpinf1, Serpinh1, Set, Setdb2, Sf1, Sfpq, Sgcb, Sgk3, Sgtb, Sh2d1a, Sh3gl1, Sh3yl1, Shank2, Shcbp1, Shld2, Shmt1,
Shmt2, Shq1, Sigirr, Sik3, Sike1, Ska3, Skida1, Skil, Skp2, Slain1, Slc12a8, Slc12a9, Slc13a3, Slc16a12, Slc16a9, Slc1a5, Slc22a2, Slc25a11, Slc25a26, Slc25a3, Slc2a3, Slc30a3, Slc35d3, Slc38a1, Slc38a4,
Slc39a14, Slc39a3, Slc39a6, Slc3a2, Slc41a3, Slc44a4, Slc4a5, Slc68a1, Slc6a15, Slc6a9, Slc7a1, Slc7a2, Slc7a3, Slc7a6, Slco3a1, Slf1, Slitrk3, Slitrk4, Slitrk5, Sltm, Smad2, Smad5, Smarca5, Smarcd2, Smc3,
Smg1, Smg5, Smim12, Smn1, Smpdl3b, Smu1, Snap23, Sncaip, Sncb, Snf8, Snip1, Snora62, Snord32a, Snord34, Snrpc, Snrpd2, Snrpn, Snurf, Snw1, Snx32, Snx5, Sohlh2, Son, Sorbs1, Sord,
Sox15, Sox2, Sp110, Sp4, Spag5, Spatc1, Spg21, Sphk2, Spopl, Sppl3, Sptbn1, Sptlc1, Sqle, Srek1, Srp9, Srrt, Srsf1, Srsf10, Srsf11, Srsf3, Ss18l1, Ssr3, St6gal1, St7, St8sia5,
Stag1, Stag2, Stard4, Stk24, Stmn1, Stom, Strip1, Strn, Sult1a1, Sumo1, Sumo2, Sumo3, Svopl, Syap1, Syncrip, Syt11, Tab2, Tacc2, Tada2a, Taf5l, Taf7, Taf9, Tafa4, Taldo1, Tap2,
Tatdn1, Tbc1d4, Tbce, Tbl1xr1, Tcaf2, Tcaim, Tcea1, Tcerg1, Tcerg1l, Tcf7l2, Tcp1, Tdp2, Tead3, Telo2, Terf1, Tex11, Tex14, Tex15, Tfap2c, Tfap4, Tfdp2, Tfg, Tfrc, Tgs1, Thbs2,
Thoc3, Thrap3, Thsd7a, Thumpd1, Thumpd3, Timm10b, Timm8b, Timp4, Tjp1, Tjp2, Tmed1, Tmed10, Tmed2, Tmeff1, Tmem114, Tmem150a, Tmem156, Tmem267, Tmem35a, Tmem38b, Tmem47, Tmem50a, Tmem63b, Tmem98, Tmpo,
Tmtc3, Tmx2, Tnfsf14, Tnni3, Tnnt1, Tnnt2, Tnrc6a, Tob2, Toe1, Tomm5, Top1mt, Topbp1, Tox3, Tpd52l2, Tpgs2, Tpk1, Tpp2, Tprkb, Trappc10, Trdmt1, Trim24, Trim37, Trim6, Trim61, Trir,
Trmt112, Trmt5, Trnt1, Trpm4, Trub1, Trub2, Tsacc, Tsc1, Tsc22d1, Tsc22d2, Tsc22d3, Tsen15, Tsnax, Tspan3, Tspan33, Tstd2, Ttc27, Ttc32, Tuba1a, Tuba1b, Tuba1c, Tubg1, Tubg2, Twf1, Twsg1,
Txlng, Txndc5, Txnl1, Txnrd1, U2af1, U2af2, Uba2, Uba3, Uba5, Uba6, Ube2c, Ube2d1, Ube2d3, Ube2g1, Ube2h, Ube2j2, Ube2k, Ube2l6, Ube2w, Ube3b, Ube4b, Ubiad1, Ubr5, Ubxn8, Uckl1,
Ugp2, Ulbp1, Unc119b, Unc13b, Unc5a, Ung, Upf2, Uqcc1, Uqcr11, Uqcrb, Uri1, Uso1, Usp10, Usp18, Usp22, Usp25, Usp28, Usp32, Usp44, Usp46, Usp6nl, Usp9x, Usp9y, Uspl1, Utp14a,
Utp18, Utp20, Utp23, Utrn, Uvrag, Vamp1, Vat1l, Vcf1, Vhl, Virma, Vopp1, Vps35l, Vti1b, Wac, Wapl, Washc4, Wdhd1, Wdr11, Wdr20, Wdr33, Wdr35, Wdr41, Wdr43, Wdr45, Wdr72,
Wdr74, Wdr89, Wipf3, Wrnip1, Wsb2, Wtap, Xiap, Xpo4, Xpo7, Xpot, Yaf2, Ybx1, Ybx2, Yif1b, Ythdc1, Ythdf3, Ywhae, Ywhag, Ywhaz, Yy1, Zbtb2, Zbtb24, Zbtb3, Zbtb44, Zc3h8,
Zc3hav1, Zcchc8, Zdhhc23, Zfand2a, Zfand6, Zfp3, Zfp36l2, Zfp42, Zfta, Zfx, Zic3, Zic5, Zmym2, Zmym5, Znhit2, Znhit3, Znrf2, Zpr1, Zwilch, Zwint, Zzz3

Gene list: Genes Down-Regulated In Friedreich Ataxia iPSCs Expression Vs ES4CL2 Cell Line GSE22651
Study: GSE22651
